CRCGN015_MCF10A_48H:K17
Homo sapiens, Harmonizome dataset Carcinogenome Chemical Perturbation Carcinogenicity Signatures

isobutyraldehyde 33.93 um perturbation at 48 h in MCF10A (Carcinogenome)

Set type: small molecule perturbation
Association: gene-small molecule perturbation associations by differential expression of gene following small molecule perturbation
Measurement: gene expression by L1000 assay

Increased expression (15):
GRWD1 CETN3 SLC37A4 TRAPPC4 KCTD5 USP7 PUS3 DCPS SGCB ZNF672 ZNF189 RRS1 GET1 CDC45 MKRN2

Decreased expression (33):
CDKN1B, S100A8, KRT7, KRT14, HACD3, CSRP2, REEP5, KCNK1, PLTP, GRB7, ASAP2, PARP6, GSDMB, TH, CAB39L, EPHB6, SLC20A2, DGKI, PCSK2, ZNF507, ITGB1BP1, PDE10A, ABHD8, IFNA7, CPAMD8,
MELK, CLDN16, POLM, ANXA10, GUCY1A2, CYP11B1, RYR2, TCIRG1
